Organism: Rattus norvegicus
Source: Enrichr library DrugMatrix
Set type: genes differentially expressed in rat or human cells and tissues after a compound
Resource: https://ntp.niehs.nih.gov/drugmatrix/

Up-regulated or higher (328):
Diaph1, Casp2, Bzw2, Fam193b, Cnp, Lcn2, Impact, Rsad2, Ptpn6, Hmga2, Nptxr, Cert1, Maf, Spcs3, Selenbp1, Rnf10, Prps1, Dohh, Emb, Clk3, Rab24, Arl6ip5, Hmgb2, B3GNT1, LOC685548,
Ankrd13c, Selenoh, Irf7, Rps20, Nufip1, Ccdc28a, Id2, Usp33, Lypla2, Tacr1, Adora3, Pgam1, Fcnb, LOC366772, Thada, Exoc3l4, Zc3h15-ps3, Emc10, Glod5, Skap2, Ccl6, Topbp1, Fcgrt, Dstn, Fundc1,
Cd47, Pdlim1, Slc9d1, Flna, Uhrf2, Tmcc2, Ube2b, Tnfsf13, Kdelr2, Fth1, Washc3, Arhgap45, Ldha, Rnase4, Btbd1, RT1-DMb, Tcp1, Rab5if, Ppp1cb, C1qc, Fam174a, Laptm4b, Gstp1, Zfand6, Dnajc8,
Runx1, Klf6, Dusp7, Mmp2, Pacsin2, Ube2j2, Ldhal1, Fech, Cib1, Rps11, Acaa2, Gsta2, Cd1d1, Cxxc5, Ifngr1, Inhbe, Rps8, Srgn, Calm3, Vdac2, Lrrfip1, Popdc2, Timm8a1, Bcap31, Rbm10,
Lcp1, Rrp7a, Arf4, Haus4, Trappc13, Mfn2, Hnrnpk, Atg12, RGD1564906, Nlgn2, Mgat3, Akt1, Slc40a1, Sars1, Sh3bgrl3, Cdk11bl1, Sirt7, Cpne3, Prpf39, Ece1, Wdr13, Park7, Fam117a, Fgl2, Rbm39,
Stt3b, Myo9b, Hrg, Rnf130, Atp6ap2, Stmn1, Tsen34, Ap1s2, Clcn1, Dhrs11, Urod, Msl2, Irf9, Cr1l, Cdkn2c, Sec11a, Snrpb, Sub1, Son, Abtb1, Ppp4r3a, Dnaja2, Ciao2b, Dpy19l1, Papola,
Cblb, Gpsm3, Samd9, Gripap1, Cenpt, Txn1, Lamp1, Slc25a52, Cdr2, Rnpc3, Gmfg, Tsc22d4, Ccni, Pon2, Vps72, Snx3, Marcks, H1f0, Ttyh3, Mier1, Gbe1, Rhog, Jak3, Ceacam1, Oas1k,
Asxl1, Mta2, Nomo1, Sf3b3, Stk10, Lage3, Alox15, Dhx38, Macroh2a1, Rassf5, Vdac3, Tspan3, Dnpep, Mgmt, Tollip, Btg2, Arhgdib, Serf2, Carhsp1, Dusp2, Npy, Xpo7, Smap2, Pan3, Med1,
Tmod3, Clp1, Ybx3, Itpa, Tmem183a, HIAT1, Gpbp1, Vps51, Gpcpd1, Prr13, Apoa1, Tmem50a, Cdca4, Fmnl3, Tmod1, Stradb, Chmp5, Capn15, Snx5, Banf1, Rab6a, Atp6v1a, Anxa1, Tomm22, Mrps5,
Katnbl1, Mthfd2, Eri1, Atp6v0b, Cd44, Cebpd, Alpk3, Scn4a, Tagln2, Glul, Acyp1, Nfe2, Atp2b1, Hypk, Jchain, Gadd45a, Pabir1, Rmi1, Zfc3h1, Rilpl2, LOC120101643, Cfl1, Sypl1, Lrba, Bpgm,
Arl8b, Cdk1, Snrpel1, Ankrd10, Itgb2, Fbxo9, Slc3a2, Rbis, Cd74, Msl1, Arrb2, Slc7a9, Ypel4, Tada1, Cnot10, Hnrnpm, Akr7a3, Gnb1, Sdcbp, G3bp2, Dapk1, Pklr, Wdr1, Nme2, Pacc1,
Dync1i2, Mknk1, Arl2bp, Cfap20, Col1a1, Pgap6, Uba2, Pecr, Chst12, Bst1, Ibsp, Tm9sf2, Txnip, Mphosph8, Pcbp1, Cggbp1, Kmt2c, Fastkd2, Tmed7, Racgap1, Hp, Cstb, Ubl3, Pkd2, Lyl1,
Tnf, Syvn1, Selenof, Sts, Tgoln2, Btf3, Tk1, C2, Acsl4, Ube2r2, Col9a2, Stard7, Papss1, Eif4e, Pip5k1b, Rpl10, Faap24, Rpl6, Ivns1abp, Cdc50a, Mgst1, Pld2, Tyrobp, Slc30a9, Nup107,
Commd8, Ccz1, Krcc1

Down-regulated or lower (272):
Polr2c, Cmtm7, Pip4k2a, Prkar2a, Prdx1, Orm1, Plac8, Mrps24, Adora1, Cdc45, Inpp5f, Spc24, Atad2, Hemgn, Acta2, Spag9, Alad, Gypc, Sf3b2, Kel, Timm23, Atp5f1d, Sdhb, Rpl32, Nedd4,
Exosc7, Arpc1a, Trir, Slc38a2, Nup153, Dnmt1, Bach1, Atp6v1c1, Manbal, Samm50, Ctdsp1, Top1, Nubp1, Dek, Fcna, Prf1, Ifrd2, Ap2m1, Eef1b2, Ndufb8, Mcm4, Rps3a, Desi2, Eif4e2, Dennd5a,
Rpl10a, Atg101, Dhrs1, Eif3a, RBMXRT, Fermt3, Ddx6, Cox7a2l, Eif2s2, Sft2d1, Abcb10, Nop53, Eif4a1, Rps19, Rnf7, Ptpn18, Nkg7, Ptpa, Copb2, Atp1b3, C1h11orf58, Sae1, Pcna, Ubqln4, Cnot9,
Rpl12, Psma4, Sephs1, Sike1, Vps29, Tubb4b, Psmd4, Ipo7, Arid2, Anp32e, Fam89b, Stip1, Hal, LOC682398, Etf1, Arf5, Psmc4, Minpp1, Psmb7, Plekhg5, Fam111a, S100a4, Psmd13, Tpm4, Gda,
Taldo1, Pnp, Lyz2, Rps17, Ubqln1, Mrps25, Rpp30, Serp1, Ostf1, Slc25a3, Mrpl18, Psmb10, Prg2, Furin, Pycard, Hspa8, Ppp1cc, Rfc3, Lrrfip2, Prdx2, Ybx1, Rps15, Dnajc3, Sert1, Nxt1,
Bcas2, Anapc2, Ncaph2, Selenop, Trappc1, Dalrd3, Crebbp, Tmem256, Zbtb7a, Tmem14c, Bola3, Fam120a, Rab27a, Tln1, Eif5, Ggh, Rpsa, Atp5mc2, Phospho1, Cmpk1, Rsrc2, Kcnn4, Anapc15, Ptp4a3, Pts,
Tuba1b, Ndufb10, Map3k12, Pole, Prcc, Ywhag, Alas2, Dctpp1, Stk38, Limd2, Eif3g, Ccne1, Ca2, Mat2b, Mpc1, Tmpo, Setd1a, Hipk1, Prr14l, Hdac1, Ctse, Hspa5, Nup210, Psmb3, Tpt1,
Ddx1, Rpl29, Tbca, Mag, Eef1e1, Tarbp2, Ran, Atp5mf, Myh9, Septin2, Sdf2l1, Sfpq, Puf60, Isyna1, Npm1, Kntc1, Bap1, Micos10, Slpi, Rbm8a, Fbxw11, Eif2s1, Srd5a3, Mybl2, Atp5mc1,
Ppp2ca, Psma1, Stmp1, Nup37, Fbl, Cox17, Lyar, Cdc25b, Kifc1, Hnrnpf, Cmss1, Slc7a7, Bloc1s2, Oxa1l, Supt16h, Rps10, Dus1l, Guk1, Ucp2, Msrb1, Atp5mc3, Srsf5, Anapc11, Dazap1, Rapsn,
Tubb5, Cycs, Rpl39, Cox7b, Nudt21, Rps5, Hcfc1r1, Gspt1, Lig1, Ubl4a, Emc6, Trak2, Prph, Akr1a1, Baz1a, Trim28, Mmp9, Prr14, Nap1l1, Smad5, Isca1, ARD1, Rack1, Ckap5, Atp5f1c,
Ewsr1, Tnfsf12, Pgk1, Ctbp1, Ints13, Fnbp4, H2az2, Bag6, Ciao2a, Rasa3, C1qbp, Fen1, Rpl23, Rexo2, Hnrnpa1, RGD1561181, Cd53, Tfrc, Slu7, Pmvk, Mbd3, Khk

Gene list: Lead (II) Acetate-600 mg/kg in Saline-Rat-Bone marrow-1d
